Organism: Homo sapiens
Source: Enrichr library LINCS L1000 Chem Pert Consensus Sigs
Set type: genes differentially expressed after treatment with a drug or compound
Resource: https://maayanlab.cloud/sigcom-lincs/#/Download

Up-regulated or higher (246):
AACS, ABCA12, ACSL1, ADCY9, ADGRG6, ADGRL2, AHNAK, AKAP7, ALDH1A2, ANOS1, ANXA6, AQP3, ARHGAP44, ARMC9, ARMCX1, ARPC3, ARPC5L, ATP5MG, ATP6V0E1, ATP6V1D, ATXN7, B4GAT1, BACH2, BICD2, C4BPA,
C7, CA2, CALCA, CARHSP1, CASP2, CCNG1, CDCA4, CDH19, CDH2, CDV3, CHAC1, CIT, CRABP1, CRCT1, CRYBG1, CTSG, CX3CR1, CXCL12, CYP4B1, DAPK1, DBI, DBN1, DCPS, DLAT, DNAJA3,
DNMT3B, DTL, DTX4, ECPAS, EDF1, EDNRB, EEF1A2, EEF1D, EEF2, EEIG1, EHD3, EI24, EIF5A, ELOB, ELP1, EMP2, EPHX3, ERLIN1, ESYT1, FABP5, FBP1, FBXO11, FGG, FLT3, FZD2,
G0S2, GALNT14, GANAB, GDE1, GM2A, GNAS, GNPTAB, GOLGA8A, GPC3, GRB14, GREB1, HELLS, HLA-C, HMG20B, HSDL2, HSPA8, HSPB8, IDH1, IGHMBP2, IGSF3, IMPA2, ITIH5, JPT1, KAZN, KBTBD11,
KLK11, KLK13, KLK7, KRT13, LAMB1, LAMP5, LGALS3BP, LIMD1, LPCAT1, LRIG1, LY6E, MATN2, MFAP3L, MGLL, MKNK2, MS4A3, MX1, MYH10, NAP1L1, NDN, NEFH, NEFM, NETO2, NLGN4X, NME4,
NOLC1, NOTCH2NLA, NPY1R, NR2F2, NTAN1, OPHN1, OXA1L, OXTR, P3H2, P4HB, PBX3, PCLAF, PCNA, PDZK1, PEBP1, PGAM1, PGD, PIK3C2B, PLEKHA5, PLK1, PLK2, PLP1, POLR3G, PPP1R1A, PPP2R3A,
PRDX2, PRMT2, PRPF4, PSAT1, PSMB4, PSMD6, PTCH1, PXDN, RAB3B, RAB5IF, RAD23B, RARRES2, RBM34, REEP1, RET, RHCG, RNASE3, RPL36, RPS25, RPS26, RPS6KA1, S100A10, SACS, SC5D, SCD,
SCD5, SCEL, SCUBE2, SEMA6A, SERPINB3, SERPINB4, SERPINE2, SET, SFRP1, SFTPA2, SFTPB, SFTPC, SFTPD, SLC17A6, SLC6A14, SLC6A15, SLPI, SLURP1, SNRNP25, SOX11, SPARC, SPINK5, SPRR2B, SPRR3, STIMATE,
STK24, STUB1, SYCP2, TACSTD2, TBC1D9B, TBL1XR1, TCN1, TCTN2, TEX10, TFAP2C, TFF1, TFPI, TFPI2, TGFBR3, TIMM8B, TLE4, TM9SF3, TMEM255A, TMPRSS11E, TNC, TPI1, TTC39A, TUBB, TUBB3, TUBB4B,
TUBB6, TXN, TXNL4A, TYMS, TYROBP, TYRP1, UCHL1, USP6NL, VAMP1, VCL, VLDLR, WDR26, WNK1, XPO7, ZC3HAV1, ZDHHC7, ZFAND5, ZNF106, ZNF512B, ZNF750, ZW10

Down-regulated or lower (248):
DFFB, TSC22D1, BRD2, COG2, CLTB, PXDC1, PER1, IARS2, CDK5RAP3, CXCL11, KRT19, ADIRF, UFM1, TPSAB1, SOX9, CD9, MMP10, IL2RG, PDLIM4, ZBTB38, GNA15, GSAP, CLCA1, TBX3, FAM107A,
HNMT, GIMAP6, RCAN2, FABP1, RAB20, CHMP4A, TLR4, HLA-DQA1, IL7, SPRY2, THBS1, ETHE1, RARRES1, IGFBP5, GALC, FPR1, KRT81, MXRA5, GPX2, ZC2HC1A, FSCN1, TIPRL, CYCS, BCL3, FAH,
NAXD, EMP1, NEDD9, CRYL1, ANPEP, RNF5, VAMP4, PHF1, RNF19B, TMEM176A, BRD4, TMEM176B, GLUL, RAMP1, MMP12, GOLIM4, IL17RB, NR1D2, MAGEA6, PDE2A, OARD1, GTPBP8, TOB1, NBPF10, ERBB4,
PLA2G7, ZNF91, CFB, CTSK, TMEM106B, CTSZ, RRAS, HMGB1, ITGB4, PLPP3, CIAO3, LYPLA1, GFAP, TMEM14A, KLHL24, SAT1, CEACAM6, PCK1, S100P, MUC13, VASP, RAI14, GRB7, TCEAL9, CDH17,
KDELR3, GSDMB, SPARCL1, SULF1, PHYH, STK26, JUNB, MMP9, SLC7A7, RPA3, PCDH9, ACTL6A, WASHC3, RGS16, CCR5, FGGY, SNAI2, LGALS3, CAMKK2, CYTIP, PALLD, CLU, MAGEA3, ZNF331, SLC26A2,
CLMN, ADD3, LGALS4, MDK, ZFAND1, CPB1, CD44, MGAM, DERA, PLXNA1, INHBA, KRAS, AP1M2, BCAM, ICA1, RIN2, PBK, VIL1, CD163, KCNJ2, SNAP25, HEPH, PLAU, ARFGAP3, KLF5,
NT5E, CD86, EREG, SUN1, CHD1, POSTN, CCR1, FPR3, MMD, ENPP2, RNF167, BIK, CASP1, DACH1, AKR1C3, KRT7, C2, LCP2, CAMK2N1, SNX13, DNAJC6, APLP1, CXCL3, ID1, ACSL5,
PTPRN2, MTUS1, CD84, CSF2RB, NIPSNAP2, LAMA5, COMP, MICAL2, VEGFA, ACOT9, ABCC3, LACTB2, PIK3IP1, VPS72, HMGCS2, RPIA, MAFF, ADAM9, EFNB2, TSPAN7, ZNF148, TPSB2, EVI2A, PIR, DNAJB2,
PNKP, MT1M, LTBP1, ZKSCAN1, EPHA4, TMC5, TM4SF20, PSMF1, IL1R1, HDAC9, CALM3, ALDH1A1, C3AR1, LIMS1, PLXNB2, AQP9, IMPA1, NOTCH3, SLC12A2, FCGR2C, PLVAP, KRT23, MAPKAPK5, ATF3, ENC1,
SDC4, FLOT1, JAG1, KRT8, TIMM22, PER2, RNASE1, OLFML2B, MMP19, HSPA6, ADAMDEC1, KCNN4, RASGRP1, KLF13, KLF9, PDGFRA, MCOLN1, CYP1B1, SERPINI1, EPHX2, ACSL3, ASPN, DDIT3

Gene list: Urethane
